# STAT3 SIRNA HCC1143 HUMAN GSE85579 RNASEQ UP

Organism: Homo sapiens
Source: ChEA3 benchmark signatures
Content: genes that go up after a single transcription factor is knocked out, knocked down or overexpressed (GEO study)

Genes (302):
ABL2, ACTR2, ADAM9, ADAR, AGRN, AHCTF1, AHCY, AHDC1, AHNAK, AHNAK2, AHR, AIDA, AKAP1, ALCAM, ALDH1A3, ALDOA, ANLN, ANXA1, ANXA2, AP2B1, AP3D1, ARFGEF1, ARHGAP29, ARHGEF28, ASPH,
ATP13A2, ATP2A2, BAG6, BCL9L, BLTP2, BRD2, BROX, BZW1, C3, CA2, CALM2, CAMSAP2, CAND1, CANX, CAPN1, CAPN2, CAPRIN1, CCT5, CD109, CD24, CD44, CD55, CDCP1, CELSR1, CEP170B,
CHPF, CKAP5, CLIC1, CLTC, CLUH, CMPK1, CNOT1, COL12A1, COPB1, CPEB2, CPSF1, CS, CTNNA1, CTNND1, CYFIP1, DDX21, DGKZ, DHX15, DIAPH1, DNAJC10, DSG2, DSG3, DSP, DYNC1H1, EEF1A1,
EEF2, EFR3A, EGFR, EIF3C, EIF3CL, EIF3E, EIF3L, EIF4G1, EIF4G2, EIF5, EIF6, ELL2, ENAH, EPRS1, ERBIN, ESYT2, ETS1, EZR, FBXO32, FKBP1A, FLII, FLNA, FLNB, FN1, FOSL1,
FTH1, FZD8, FZR1, G3BP1, GARS1, GCN1, GJB3, GNA13, GPRC5A, GSK3B, HECTD1, HGS, HMGA1, HSP90AA1, HSP90B1, HSPA5, HSPA8, HSPG2, HUWE1, IARS1, IARS2, IDS, IGFBP3, INF2, INTS1,
IPO7, IQGAP1, IRF6, IRS2, ITCH, ITGA3, ITGA5, ITGA6, ITGB1, ITGB4, ITPRID2, JAG1, JMJD1C, JOSD1, JUN, JUP, KIF1A, KIF5B, KLF4, KLF6, KLK6, KPNA2, KPNA4, KPNB1, KRT18,
KRT19, KRT6A, KRT6B, KRT8, L1CAM, LAMA4, LAMA5, LAMB3, LAMC2, LMNA, LOX, LRATD2, LRP10, LRPPRC, LRRC59, LRRK1, LYPLA1, MACF1, MALL, MAP4K4, MAPK6, MAPRE1, MBNL1, MCL1, MET,
MGLL, MICAL2, MICALL1, MIEF1, MISP, MSN, MT-ND4, MVP, MYC, MYH9, MYO5B, MYO6, MYOF, NCEH1, NCKAP1, NCOA4, NCOR2, NFE2L1, NHSL3, NIBAN2, NOLC1, NRIP1, NUCLEOLIN, OGDH, OGFRL1,
PA2G4, PABPC1, PAICS, PARP4, PERP, PFKP, PGK1, PHLDA1, PI4KA, PIEZO1, PIK3CB, PJA2, PKD1P1, PLEC, PLXNB2, POFUT1, POLR1G, PPFIA1, PPIF, PPP2CA, PRPF8, PRR11, PSMD2, PTBP3, PTP4A2,
PTPRF, PTPRK, PTTG1IP, PYGB, RAD21, RAD23B, RANBP2, RANGAP1, RAP1B, RHBDF2, RHOA, RHPN2, RIOK3, RNF6, RPN1, RRBP1, RRN3, RUNX1, SACK1H, SBF1, SCRIB, SEPTIN9, SERPINB5, SKIC3, SLC2A1,
SLC3A2, SLC5A1, SLC7A5, SMCHD1, SNRNP200, SPAG9, SPTAN1, SPTBN1, SQOR, SRP72, STC2, SUPT6H, SYNCRIP, TAF2, TCF12, TCF20, TFRC, THBS1, TJP1, TJP2, TLN1, TM4SF1, TM9SF2, TMBIM1, TMEM43,
TNC, TNFAIP3, TPD52, TPX2, TRAM1, TRIB3, TRIM25, TXNRD1, UBA1, UBAP2, UBC, UBR5, UNC13D, USP14, VARS1, VCP, VIM, VIRMA, VPS4B, XPO6, YME1L1, YWHAG, YWHAZ, ZFP91, ZFR,
ZNF217, ZNF598
